# BRD-K49183052_VU0415113-1_A375_6.0_h_10.0_um

Organism: Homo sapiens
Source: Harmonizome dataset LINCS L1000 CMAP Signatures of Differentially Expressed Genes for Small Molecules
Set type: small molecule perturbation
Association: gene-small molecule associations by differential expression of gene following small molecule perturbation
Measurement: gene expression by L1000 assay

Increased expression (41):
- AZGP1 (alpha-2-glycoprotein 1, zinc-binding)
- SLC5A3 (solute carrier family 5 member 3)
- 1060P11.3
- SNX7 (sorting nexin 7)
- FILIP1L (filamin A interacting protein 1 like)
- CXCL10 (C-X-C motif chemokine ligand 10)
- AMIGO2 (adhesion molecule with Ig like domain 2)
- IDO1 (indoleamine 2,3-dioxygenase 1)
- CDC50B (cell division cycle 50 P4-ATPase accessory subunit B)
- UBE2J1 (ubiquitin conjugating enzyme E2 J1)
- CHI3L1 (chitinase 3 like 1)
- SHB (SH2 domain containing adaptor protein B)
- EPAS1 (endothelial PAS domain protein 1)
- TMPRSS3 (transmembrane serine protease 3)
- SFTPC (surfactant protein C)
- DPYSL3 (dihydropyrimidinase like 3)
- ID1 (inhibitor of DNA binding 1)
- LGALS4 (galectin 4)
- SCGB2A1 (secretoglobin family 2A member 1)
- DEPP1 (DEPP autophagy regulator 1)
- COL3A1 (collagen type III alpha 1 chain)
- A2M (alpha-2-macroglobulin)
- PBX3 (PBX homeobox 3)
- RGCC (regulator of cell cycle)
- TCF4 (transcription factor 4)
- MME (membrane metalloendopeptidase)
- TM9SF3 (transmembrane 9 superfamily member 3)
- FGFR1 (fibroblast growth factor receptor 1)
- GBP1 (guanylate binding protein 1)
- SLC7A11 (solute carrier family 7 member 11)
- SPRY1 (sprouty RTK signaling antagonist 1)
- JCHAIN (joining chain of multimeric IgA and IgM)
- LAMP3 (lysosome associated membrane protein 3)
- FGFR2 (fibroblast growth factor receptor 2)
- BMP4 (bone morphogenetic protein 4)
- IGL (immunoglobulin lambda locus)
- ADM (adrenomedullin)
- GJA1 (gap junction protein alpha 1)
- IRAG2 (inositol 1,4,5-triphosphate receptor associated 2)
- PPP1R16B (protein phosphatase 1 regulatory subunit 16B)
- MAN1A1 (mannosidase alpha class 1A member 1)

Decreased expression (19):
AKR1B1, ANKRD10, BASP1, CRISP3, CXCL1, CYP1B1, FAT1, GRIA2, IFITM3, NR2F2, ODC1, PIH1D1, STAMBP, TCTA, TGFBR2, THBS1, TIMM9, TNC, TSPYL5
